# SETDB1 KD THP1 HUMAN GSE103409 SGRNA9DAY7 RNASEQ DOWN

Organism: Homo sapiens
Source: ChEA3 benchmark signatures
Content: genes that go down after a single transcription factor is knocked out, knocked down or overexpressed (GEO study)

Genes (122):
ABCA1, ACTB, AHNAK, ALDOA, ANP32B, AP1S2, ARPC5, ATF4, ATF5, AZU1, BTG2, CAP1, CCNI, CDC42EP3, CDKN1A, CES1, CFL1, CITED4, CST3, CTSG, DAZAP2, DDX17, DDX60L, DOCK8, EEF1A1,
EIF3CL, ELANE, EMB, ERBIN, ERP29, FADS2, FAM107B, FCGR1BP, FDFT1, FDPS, FOS, FTH1, FTL, GARS1, GNAS, H2AC18, H3-3A, HLA-B, HMGB1, HMGB2, HMGCS1, HMGN1, HMGN2, IFI6, INSIG1,
IRF2BP2, JUND, LDHA, LST1, LYST, MACROH2A1, MFSD2A, MT-ATP6, MT-CO3, MT-CYB, MT-ND1, MT-ND2, MT-ND3, MT-ND4, MT-ND4L, MT-ND5, MTND2P28, MTRNR2L1, MTRNR2L12, MTRNR2L8, MYL12A, MYL6, MYO1G, NAP1L1, NREP,
OGT, PABPC1, PARP14, PHGDH, PLEK, PPIA, PPT1, PTMA, RAC2, RET, RGPD5, RHOA, RNASE1, RNASE2, RPL12, RPL22, RPL30, RPL39, RPLP1, RPS24, RPS3A, RPS7, S100A4, SH3BGRL, SLC22A5,
SLC6A8, SMOC2, SREBF1, SREBF2, SRGN, STING1, STMN1, TAPBP, TENT5A, TIMP3, TMSB4X, TOX4, TPM3, TPP1, TPT1, TRIB3, TSPO, TXNIP, XAF1, XBP1P1, YBX1, ZFP36
